Organism: Homo sapiens
Source: CM4AI KOLF21J CRISPRi Gene Perturbation Atlas, Harmonizome

Up-regulated genes (76):
ABHD11, ADAMTSL1, AMFR, AMZ1, ANO1, ARC, ARF3, ARL6IP6, ARMC3, ATP6V1G1, B3GAT1, BMAL2, CBLL1, CD83, CFAP58, CLCN4, COMMD9, CTSB, CYB5D1, DPYSL5, EEF2KMT, EHHADH, EME1, ERCC6, F2RL1,
FASTKD3, GPLD1, GPR18, HIRIP3, JADE2, JMJD4, KANK3, KIAA1586, KIF17, LARGE1, LENG1, LRRC37A3, MAP3K8, MCF2L2, MRM1, NCKAP5L, NDUFAF6, NOMO3, NPIPB4, NT5DC1, P2RY12, PAFAH2, PARP12, PLEKHF1, PTER,
RAMAC, RASGRP1, RDH14, RIT2, RRP12, RRP8, SAXO2, SEC24C, SGCZ, SH2D3C, SLC14A1, SLC35F6, SLC43A2, TECPR1, TLR1, TPTE2, TRIM38, TSEN34, UCK1, VPS18, VPS37B, WASHC3, WHAMM, YPEL2, ZNF264,
ZNF280B

Silenced gene: ZNF622
